# CRCGN017_MCF10A.WT.HP_24H:I13

Organism: Homo sapiens
Source: Harmonizome dataset Carcinogenome Chemical Perturbation Carcinogenicity Signatures
Set type: small molecule perturbation
Association: gene-small molecule perturbation associations by differential expression of gene following small molecule perturbation
Measurement: gene expression by L1000 assay

trans-cinnamaldehyde 100.8 um perturbation at 24 h in MCF10A.WT.HP (Carcinogenome)

Increased expression (9):
- CNRIP1 (cannabinoid receptor interacting protein 1)
- CERK (ceramide kinase)
- CCDC92 (coiled-coil domain containing 92)
- PACSIN3 (protein kinase C and casein kinase substrate in neurons 3)
- SATB1 (SATB homeobox 1)
- METRN (meteorin, glial cell differentiation regulator)
- BAMBI (BMP and activin membrane bound inhibitor)
- CCL2 (C-C motif chemokine ligand 2)
- VAPB (VAMP associated protein B and C)

Decreased expression (12):
CCNB1 ISOC1 HACD3 BAG3 VAT1 HMG20B GDF15 UBE3C DIPK1A CD81 TOMM70 ANXA2
